Set: OTS514_NCI-H661
Species: Homo sapiens
Database: Harmonizome dataset Tahoe Therapeutics Tahoe 100M Perturbation Atlas
Description: OTS514 perturbation in NCI-H661 cell line (Tahoe Therapeutics)
Set type: drug perturbation
Association: gene-drug perturbation associations by differential expression of gene following drug perturbation
Measurement: gene expression by RNA-seq

Increased expression (100):
- SPAG9 (sperm associated antigen 9)
- GAPDH (glyceraldehyde-3-phosphate dehydrogenase)
- TTC28 (tetratricopeptide repeat domain 28)
- ARID1A (AT-rich interaction domain 1A)
- FN1 (fibronectin 1)
- ISG15 (ISG15 ubiquitin like modifier)
- KMT2C (lysine methyltransferase 2C)
- BRD2 (bromodomain containing 2)
- IGF2 (insulin like growth factor 2)
- ZC3HAV1 (zinc finger CCCH-type containing, antiviral 1)
- EEF1G (eukaryotic translation elongation factor 1 gamma)
- IFIH1 (interferon induced with helicase C domain 1)
- CBFA2T2 (CBFA2/RUNX1 partner transcriptional co-repressor 2)
- MAP4K4 (mitogen-activated protein kinase kinase kinase kinase 4)
- UBAP2 (ubiquitin associated protein 2)
- USP25 (ubiquitin specific peptidase 25)
- SRPK2 (SRSF protein kinase 2)
- PLEKHG1 (pleckstrin homology and RhoGEF domain containing G1)
- ANKRD33B (ankyrin repeat domain 33B)
- SLC38A2 (solute carrier family 38 member 2)
- JMJD1C (jumonji domain containing 1C)
- PDIA3 (protein disulfide isomerase family A member 3)
- ADNP (activity dependent neuroprotector homeobox)
- RCOR1 (REST corepressor 1)
- ZEB2 (zinc finger E-box binding homeobox 2)
- CDK13 (cyclin dependent kinase 13)
- KDM6A (lysine demethylase 6A)
- NR6A1 (nuclear receptor subfamily 6 group A member 1)
- CDC73 (cell division cycle 73)
- WNK1 (WNK lysine deficient protein kinase 1)
- SFTPA2 (surfactant protein A2)
- CDK19 (cyclin dependent kinase 19)
- ZFHX3 (zinc finger homeobox 3)
- TMEM135 (transmembrane protein 135)
- MEF2C (myocyte enhancer factor 2C)
- HCN1 (hyperpolarization activated cyclic nucleotide gated potassium channel 1)
- INTS6 (integrator complex subunit 6)
- PSPC1 (paraspeckle component 1)
- CCNL1 (cyclin L1)
- WDR26 (WD repeat domain 26)
- HERC5 (HECT and RLD domain containing E3 ubiquitin protein ligase 5)
- ADGRE5 (adhesion G protein-coupled receptor E5)
- TBCA (tubulin folding cofactor A)
- KDM4B (lysine demethylase 4B)
- CHD1 (chromodomain helicase DNA binding protein 1)
- MED13L (mediator complex subunit 13L)
- IGF2BP3 (insulin like growth factor 2 mRNA binding protein 3)
- PRKD1 (protein kinase D1)
- RPL9 (ribosomal protein L9)
- TRIM2 (tripartite motif containing 2)
- PCNX4 (pecanex 4)
- ZMYM2 (zinc finger MYM-type containing 2)
- KLHDC10 (kelch domain containing 10)
- MON2 (MON2 regulator of endosome-to-Golgi trafficking)
- CAMTA1 (calmodulin binding transcription activator 1)
- GARRE1 (granule associated Rac and RHOG effector 1)
- TOX (thymocyte selection associated high mobility group box)
- PLD3 (phospholipase D family member 3)
- NCOR2 (nuclear receptor corepressor 2)
- TTLL10 (tubulin tyrosine ligase like 10)
- PDS5A (PDS5 cohesin associated factor A)
- FAM193A (family with sequence similarity 193 member A)
- PRKRIP1 (PRKR interacting protein 1)
- SOX5 (SRY-box transcription factor 5)
- RPTOR (regulatory associated protein of MTOR complex 1)
- NXN (nucleoredoxin)
- PPL (periplakin)
- OPHN1 (oligophrenin 1)
- WSB1 (WD repeat and SOCS box containing 1)
- FLNB (filamin B)
- BAZ2A (bromodomain adjacent to zinc finger domain 2A)
- GALNTL6 (polypeptide N-acetylgalactosaminyltransferase like 6)
- NCOA6 (nuclear receptor coactivator 6)
- SIK2 (salt inducible kinase 2)
- WWTR1 (WW domain containing transcription regulator 1)
- SMURF1 (SMAD specific E3 ubiquitin protein ligase 1)
- DMTF1 (cyclin D binding myb like transcription factor 1)
- RNASEH2A (ribonuclease H2 subunit A)
- MCF2L2 (MCF.2 cell line derived transforming sequence-like 2)
- AHCTF1 (AT-hook containing transcription factor 1)
- DENND4C (DENN domain containing 4C)
- SBNO1 (strawberry notch homolog 1)
- PHF14 (PHD finger protein 14)
- KMT2E (lysine methyltransferase 2E (inactive))
- PLEKHA1 (pleckstrin homology domain containing A1)
- B4GALT5 (beta-1,4-galactosyltransferase 5)
- HIP1 (huntingtin interacting protein 1)
- TMEM87A (transmembrane protein 87A)
- CCDC138 (coiled-coil domain containing 138)
- ACAP2 (ArfGAP with coiled-coil, ankyrin repeat and PH domains 2)
- EPB41L1 (erythrocyte membrane protein band 4.1 like 1)
- ATF7IP (activating transcription factor 7 interacting protein)
- SAMD4A (sterile alpha motif domain containing 4A)
- RASAL2 (RAS protein activator like 2)
- SEC62 (SEC62 preprotein translocation factor)
- PTPN12 (protein tyrosine phosphatase non-receptor type 12)
- HDAC5 (histone deacetylase 5)
- AGO3 (argonaute RISC catalytic component 3)
- MCL1 (MCL1 apoptosis regulator, BCL2 family member)
- N4BP2L2 (NEDD4 binding protein 2 like 2)

Decreased expression (100):
- VIM (vimentin)
- HSP90AB1 (heat shock protein 90 alpha family class B member 1)
- TMSB10 (thymosin beta 10)
- COL11A1 (collagen type XI alpha 1 chain)
- IMMP2L (inner mitochondrial membrane peptidase subunit 2)
- COL5A2 (collagen type V alpha 2 chain)
- HSPD1 (heat shock protein family D (Hsp60) member 1)
- PTMA (prothymosin alpha)
- NPM1 (nucleophosmin 1)
- HSP90B1 (heat shock protein 90 beta family member 1)
- TOP2A (DNA topoisomerase II alpha)
- HNRNPU (heterogeneous nuclear ribonucleoprotein U)
- ERBB4 (erb-b2 receptor tyrosine kinase 4)
- HSP90AA1 (heat shock protein 90 alpha family class A member 1)
- ITGAV (integrin subunit alpha V)
- ARL6IP1 (ARL6 interacting reticulophagy regulator 1)
- TMSB4X (thymosin beta 4 X-linked)
- COL3A1 (collagen type III alpha 1 chain)
- YBX1 (Y-box binding protein 1)
- RPS12 (ribosomal protein S12)
- NCAM2 (neural cell adhesion molecule 2)
- HNRNPA2B1 (heterogeneous nuclear ribonucleoprotein A2/B1)
- NUCKS1 (nuclear casein kinase and cyclin dependent kinase substrate 1)
- AHNAK (AHNAK nucleoprotein)
- ADGRL2 (adhesion G protein-coupled receptor L2)
- SET (SET nuclear proto-oncogene)
- PRKDC (protein kinase, DNA-activated, catalytic subunit)
- NAP1L1 (nucleosome assembly protein 1 like 1)
- CTNNA2 (catenin alpha 2)
- HSPA5 (heat shock protein family A (Hsp70) member 5)
- ROBO1 (roundabout guidance receptor 1)
- DST (dystonin)
- POTEF (POTE ankyrin domain family member F)
- ENO1 (enolase 1)
- RPS27A (ribosomal protein S27a)
- RPLP1 (ribosomal protein lateral stalk subunit P1)
- RPL5 (ribosomal protein L5)
- THBS1 (thrombospondin 1)
- NTM (neurotrimin)
- CENPF (centromere protein F)
- MARCKS (myristoylated alanine rich protein kinase C substrate)
- TENM3 (teneurin transmembrane protein 3)
- UBC (ubiquitin C)
- MYL6 (myosin light chain 6)
- HMGB1 (high mobility group box 1)
- CALM2 (calmodulin 2)
- YES1 (YES proto-oncogene 1, Src family tyrosine kinase)
- BAZ1A (bromodomain adjacent to zinc finger domain 1A)
- ACTG1 (actin gamma 1)
- DNAJC5 (DnaJ heat shock protein family (Hsp40) member C5)
- ATP5F1B (ATP synthase F1 subunit beta)
- RPS16 (ribosomal protein S16)
- SEMA3A (semaphorin 3A)
- MKI67 (marker of proliferation Ki-67)
- PDIA4 (protein disulfide isomerase family A member 4)
- CSDE1 (cold shock domain containing E1)
- CANX (calnexin)
- EMP1 (epithelial membrane protein 1)
- ITGB1 (integrin subunit beta 1)
- ADGRL3 (adhesion G protein-coupled receptor L3)
- SERBP1 (SERPINE1 mRNA binding protein 1)
- MATR3 (matrin 3)
- RAD21 (RAD21 cohesin complex component)
- S100A10 (S100 calcium binding protein A10)
- RAI1 (retinoic acid induced 1)
- TPX2 (TPX2 microtubule nucleation factor)
- FNDC3B (fibronectin type III domain containing 3B)
- CDK6 (cyclin dependent kinase 6)
- PCDH9 (protocadherin 9)
- MDK (midkine)
- RPS24 (ribosomal protein S24)
- CCT5 (chaperonin containing TCP1 subunit 5)
- CADM2 (cell adhesion molecule 2)
- SFPQ (splicing factor proline and glutamine rich)
- HMGB2 (high mobility group box 2)
- PRRC2C (proline rich coiled-coil 2C)
- PTGES3 (prostaglandin E synthase 3)
- ANXA1 (annexin A1)
- KTN1 (kinectin 1)
- CALR (calreticulin)
- TPM3 (tropomyosin 3)
- SFRP4 (secreted frizzled related protein 4)
- RPS8 (ribosomal protein S8)
- PSMA7 (proteasome 20S subunit alpha 7)
- NRG1 (neuregulin 1)
- HNRNPH1 (heterogeneous nuclear ribonucleoprotein H1)
- PFN1 (profilin 1)
- CTNNA3 (catenin alpha 3)
- SRP72 (signal recognition particle 72)
- CSMD3 (CUB and Sushi multiple domains 3)
- GNAS (GNAS complex locus)
- CTNNA1 (catenin alpha 1)
- HNRNPA1 (heterogeneous nuclear ribonucleoprotein A1)
- RPL7 (ribosomal protein L7)
- RPL23 (ribosomal protein L23)
- CDH10 (cadherin 10)
- OLA1 (Obg like ATPase 1)
- PABPC1 (poly(A) binding protein cytoplasmic 1)
- SLC2A3 (solute carrier family 2 member 3)
- XPO1 (exportin 1)
